Organism: Homo sapiens
Source: CM4AI KOLF21J CRISPRi Gene Perturbation Atlas, Harmonizome

Up-regulated genes (213):
ABCC11 ABHD12 ACSL3 ACVR1C ADAM29 ADGRE1 ADRB1 ANKRD63 APOF AREG ARID3B ARMH3 ARRDC5 AUP1 C10orf67 C16orf78 C5orf46 C7orf57 C8orf74 CA1 CAGE1 CALHM4 CAPN14 CATSPER1 CATSPER3
CCDC157 CCK CCL27 CD300LF CD3E CEBPZ CHCHD10 CHD6 CLEC2B COL17A1 COL6A5 CRH CRYBA1 CRYGA CRYGB CSAG1 CXCL13 CXorf65 DBF4 DDX43 DEFB134 DHX29 DNAJC5G DOC2B DRD2
DSPP EGR3 EIF2S3B ENTPD3 EPGN EPHB3 ERVW-1 ESYT2 EVPL EVPLL EXOC3L1 EXOC4 FAM78A FGF8 FICD FLI1 FNDC7 G0S2 G6PC2 GAGE10 GATA1 GATA4 GBP4 GJB5 GLYAT
GMNC GNRH2 GOLGA6A GOLGA6L10 GPR179 GPR22 GPRC5D GRHL2 HFE HRG HRH4 HSD3B1 HTD2 ICAM2 IL22RA1 IL37 IRX4 ITGB2 ITPR1 KCNE1 KCNF1 KCNJ15 KLF6 KLK12 KRTAP5-5
LEKR1 LOXL4 LRCH4 MAGEA2B MAP3K19 MBTPS2 MC5R MEIS1 MICOS10-NBL1 MISP MROH5 MS4A13 MUC22 MYOG NANOS3 NEUROD4 NMRAL1 NPPA NTSR2 NUDT1 ODC1 OR11H4 OR2A2 OR2AG2 OR2AT4
OR52A5 OR52N2 ORM2 PAX8 PCDHGB2 PCK2 PEX12 PFDN1 PGAM4 PGBDF PIGT PIGZ PLA1A PLA2G4E PLEK2 PLGLB1 PLP1 PNLDC1 PODN POF1B PON1 POTEF PRKAR2B PSKH2 PTGER3
PTGIR PTH2 PTPN7 PTPRJ RAB6D RGL3 RLBP1 RNASEK RNF224 RP1 RRAD SEMA3A SEPTIN14 SIGLEC9 SIGLECL1 SLC10A6 SLC15A5 SLC2A5 SLC35G6 SLC6A12 SLFN14 SMYD1 SPACDR SPINK9 SRGN
SSTR1 STARD6 STK32B STX17 SUSD3 SVOP SWAP70 TAPBPL TBC1D26 TBC1D3I TBC1D9 TEKT5 TENM1 TEX101 TFAP2B TICAM1 TMEM176B TMEM198 TMEM45B TMIGD2 TNFRSF17 TNFRSF6B TNNI1 TOMM6 TRIM58
TRPV5 TTC1 TUBB1 UPK3A VAX2 VWA5B2 XCR1 ZBTB3 ZCWPW2 ZDHHC3 ZIC4 ZNF750 ZNF831

Silenced gene: IFRD1
